Gene set: CPC006 SW620 6H-BRD-K92301463-10.0
Species: Homo sapiens
Database: Enrichr library LINCS L1000 Chem Pert
Set type: genes differentially expressed after treatment with a drug or compound
Resource: https://clue.io/

Up-regulated or higher (60):
- UTP14A (UTP14A small subunit processome component)
- ENPP1 (ectonucleotide pyrophosphatase/phosphodiesterase 1)
- INF2 (inverted formin 2)
- ATN1 (atrophin 1)
- B9D2 (B9 domain containing 2)
- ADCY2 (adenylate cyclase 2)
- ASRGL1 (asparaginase and isoaspartyl peptidase 1)
- APEH (acylaminoacyl-peptide hydrolase)
- FAM149B1 (family with sequence similarity 149 member B1)
- ZNF586 (zinc finger protein 586)
- MACROH2A1 (macroH2A.1 histone)
- ANXA2P1 (annexin A2 pseudogene 1)
- CPD (carboxypeptidase D)
- AASS (aminoadipate-semialdehyde synthase)
- EDA (ectodysplasin A)
- FAM234B (family with sequence similarity 234 member B)
- CDC14B (cell division cycle 14B)
- PAX4 (paired box 4)
- DVL1 (dishevelled segment polarity protein 1)
- DYNC2LI1 (dynein cytoplasmic 2 light intermediate chain 1)
- CEP97 (centrosomal protein 97)
- ARID4B (AT-rich interaction domain 4B)
- ITGA4 (integrin subunit alpha 4)
- SYNGR3 (synaptogyrin 3)
- ADRA1A (adrenoceptor alpha 1A)
- CCL25 (C-C motif chemokine ligand 25)
- GPC1 (glypican 1)
- PRNP (prion protein (Kanno blood group))
- ARPC2 (actin related protein 2/3 complex subunit 2)
- EPOR (erythropoietin receptor)
- AMACR (alpha-methylacyl-CoA racemase)
- HSP90B1 (heat shock protein 90 beta family member 1)
- PLCE1 (phospholipase C epsilon 1)
- APMAP (adipocyte plasma membrane associated protein)
- CEP76 (centrosomal protein 76)
- CAPZA2 (capping actin protein of muscle Z-line subunit alpha 2)
- CCHCR1 (coiled-coil alpha-helical rod protein 1)
- ZWINT (ZW10 interacting kinetochore protein)
- PTK2B (protein tyrosine kinase 2 beta)
- ADH5 (alcohol dehydrogenase 5 (class III), chi polypeptide)
- AURKA (aurora kinase A)
- GOLGA2 (golgin A2)
- DBH (dopamine beta-hydroxylase)
- ALG12 (ALG12 alpha-1,6-mannosyltransferase)
- ANXA2P2 (annexin A2 pseudogene 2)
- RITA1 (RBPJ interacting and tubulin associated 1)
- SLC27A3 (solute carrier family 27 member 3)
- ACTG1 (actin gamma 1)
- DICER1 (dicer 1, ribonuclease III)
- HNRNPA3 (heterogeneous nuclear ribonucleoprotein A3)
- NQO2 (N-ribosyldihydronicotinamide:quinone dehydrogenase 2)
- AKAP13 (A-kinase anchoring protein 13)
- PPIA (peptidylprolyl isomerase A)
- DOCK6 (dedicator of cytokinesis 6)
- PHGDH (phosphoglycerate dehydrogenase)
- TRAPPC11 (trafficking protein particle complex subunit 11)
- CDC40 (cell division cycle 40)
- DNAH3 (dynein axonemal heavy chain 3)
- ATP8A1 (ATPase phospholipid transporting 8A1)
- ARFIP2 (ARF interacting protein 2)

Down-regulated or lower (19):
- NALF2 (NALCN channel auxiliary factor 2)
- STAT5B (signal transducer and activator of transcription 5B)
- CD40 (CD40 molecule)
- NOSIP (nitric oxide synthase interacting protein)
- KCNK7 (potassium two pore domain channel subfamily K member 7)
- BLMH (bleomycin hydrolase)
- ETF1 (eukaryotic translation termination factor 1)
- BMP3 (bone morphogenetic protein 3)
- CRB1 (crumbs cell polarity complex component 1)
- PLEKHH3 (pleckstrin homology, MyTH4 and FERM domain containing H3)
- MCOLN1 (mucolipin TRP cation channel 1)
- TP53BP2 (tumor protein p53 binding protein 2)
- NRF1 (nuclear respiratory factor 1)
- ACO2 (aconitase 2)
- FEV (FEV transcription factor, ETS family member)
- TAF6 (TATA-box binding protein associated factor 6)
- PPP6R1 (protein phosphatase 6 regulatory subunit 1)
- NR3C1 (nuclear receptor subfamily 3 group C member 1)
- HSPG2 (heparan sulfate proteoglycan 2)
